CPC006 PC3 6H-bms-754807-10.0
Homo sapiens, Enrichr library LINCS L1000 Chem Pert

Set type: genes differentially expressed after treatment with a drug or compound
Resource: https://clue.io/

Up-regulated or higher (19):
ADH5, AKAP8, APEH, ARHGAP25, BLK, CA14, CASP10, CDC42, COCH, CREB1, DACT1, FBXO9, GPER1, HNRNPH2, IFNAR1, MAGEB2, YME1L1, ZNF783, ZNHIT2

Down-regulated or lower (19):
- AP3S2 (adaptor related protein complex 3 subunit sigma 2)
- BZW1 (basic leucine zipper and W2 domains 1)
- CCHCR1 (coiled-coil alpha-helical rod protein 1)
- COPZ1 (coat protein complex I subunit zeta 1)
- CORIN (corin, serine peptidase)
- CRK (CRK proto-oncogene, adaptor protein)
- CYP51A1 (cytochrome P450 family 51 subfamily A member 1)
- DUSP7 (dual specificity phosphatase 7)
- DYNLT3 (dynein light chain Tctex-type 3)
- ERG28 (ergosterol biosynthesis 28 homolog)
- HTATSF1 (HIV-1 Tat specific factor 1)
- LDAH (lipid droplet associated hydrolase)
- LHCGR (luteinizing hormone/choriogonadotropin receptor)
- NPEPL1 (aminopeptidase like 1)
- RPA1 (replication protein A1)
- RPL39L (ribosomal protein L39 like)
- RREB1 (ras responsive element binding protein 1)
- TAFAZZIN (tafazzin, phospholipid-lysophospholipid transacylase)
- ZNF10 (zinc finger protein 10)
